Organism: Homo sapiens
Source: Enrichr library LINCS L1000 Chem Pert
Set type: genes differentially expressed after treatment with a drug or compound
Resource: https://clue.io/

Up-regulated or higher (11):
- ABCA4 (ATP binding cassette subfamily A member 4)
- ACO2 (aconitase 2)
- APBA1 (amyloid beta precursor protein binding family A member 1)
- ARHGAP35 (Rho GTPase activating protein 35)
- ATRX (ATRX chromatin remodeler)
- BLCAP (BLCAP apoptosis inducing factor)
- CEP76 (centrosomal protein 76)
- IFT122 (intraflagellar transport 122)
- KLK8 (kallikrein related peptidase 8)
- SHC1 (SHC adaptor protein 1)
- SMNDC1 (survival motor neuron domain containing 1)

Down-regulated or lower (14):
ANK1, APOOL, AURKA, CCND1, CEP97, CLN5, CNOT8, DNAJB4, FRS2, IDUA, LIG3, ODR4, P4HA2, PRPF4

Gene set: CPC009 PC3 24H-compound 58-10.0
